Organism: Homo sapiens
Source: Enrichr library RNAseq Automatic GEO Signatures Human
Set type: genes differentially expressed between conditions of a GEO RNA-seq study

Up-regulated or higher (250):
AARSD1, AATF, ABI3BP, ABITRAM, ADAM19, ADAMTS1, ADORA2B, ADTRP, AEN, AHNAK2, ALDH1A3, ALG3, AMIGO2, ANGPTL4, ANKRD42, ANXA4, AP1S1, ARHGAP1, ARHGAP22, ARMCX2, ASB1, ASCC3, ATP2A2, B3GAT3, B4GALT6,
BAX, BCL2L1, BICD1, BLCAP, BLOC1S2, BTBD10, BTBD9, CAPN2, CCDC90B, CCND1, CCNK, CD274, CDC42SE1, CDCP1, CDH10, CDH6, CDK17, CDKN1A, CDR2L, CEP170, CHST11, CLN8, CMBL, CREB3, CYFIP2,
DCAF13, DCUN1D3, DDHD1, DGKA, DKK1, DNASE1L1, DNMBP, DOCK6, DPP3, DSP, DUSP14, EAF1, EDA2R, EFNB2, EHD3, EIF5A2, ELOB, ENO1P4, ENTPD7, FAM86C1P, FAS, FBXO22, FBXO44, FDXR, FHL2,
FIS1, FNDC4, FST, FTSJ1, G0S2, GADD45A, GARS1, GLRX, GSS, HBEGF, HHIP, HIPK2, HIVEP1, HMGA2, HSPB8, IFFO2, IFI27L2, IGF1R, IKBKB, INHBA, INPP1, ISCU, ITGA6, ITPA, JOSD2,
KCNK3, KICS2, KLF7, KLHL21, KRT81, KRTAP2-3, LAMC2, LIF, LINC02693, LIPA, LYPLA2, MANF, MAP2K3, MAP9, MAPKAPK3, MDM2, MEAK7, MFAP3L, MGRN1, MISO1, MLPH, MRAS, MRPL15, MRPL24, MRPL52,
MRPS23, NADSYN1, NBPF14, NBPF20, NCDN, NDUFAF8, NEK10, NIBAN2, NOCT, NTN4, OR7E38P, P2RX5, PALM2AKAP2, PAPPA2, PELO, PHLDB1, PHPT1, PIP4K2C, PLAT, PLAUR, PLCXD2, PLGRKT, PLK3, PLPP4, PMEPA1,
PNP, PNPO, POLB, POLD4, PORCN, PRDX5, PROCR, PROSER2, PTP4A1, RAB1A, RAB4B, RAI14, RETSAT, RGMB, RHOB, RIN2, RNF14, RNF7, RPL23AP7, RPL23AP82, RPS27L, RPSAP52, RRM2B, RRN3, RRP12,
RRS1, RSU1, S100A16, S100A6, SACK1H, SARS1, SEC11C, SELENOT, SEMA7A, SERPINB2, SERPINE1, SERTAD1, SGK1, SIK1, SIM2, SLC12A4, SLC20A1, SLC25A20, SLC35C1, SLC36A1, SLC37A2, SLC9A1, SMIM29, SPATA18, SPHK1,
SPRED3, SPRYD3, SRA1, SRP68, SRPRB, SRXN1, ST6GALNAC4, STARD13, STK10, STX16-NPEPL1, SULT1B1, SYVN1, TAF13, TASOR2, TCTA, TERF2IP, TIGAR, TM2D3, TMEM150A, TMEM158, TMEM208, TMEM256-PLSCR3, TMOD2, TNFRSF10B, TNFRSF10D,
TRIAP1, TRIM32, TRIM35, TSPAN5, TTC1, TUBA1A, TUBA4A, TUBB3, TXN, UBE2F-SCLY, UQCC1, USP38, UTP3, WDR43, WNK4, WNT5A, XDH, YIF1A, ZMAT3, ZNF175, ZNF561, ZNF622, ZNF746, ZPLD1, ZPR1

Down-regulated or lower (250):
POC1A, MCM8, STIL, LRRCC1, KNTC1, KIF18A, BAMBI, H2AZ2, OIP5, DUT, SCN3A, H1-10, RFC2, TLCD4, FAM111A, PTTG1, C18orf54, CEP152, TACC3, ENPP1, RTKN2, TMEM106C, PTGFR, KNSTRN, DEPDC1B,
TTF2, PABIR2, GCNT1, IGFBP4, HNRNPC, USP1, NCAPG, TMT1A, SACK1D, FBXO43, MIS18A, RPL39L, SMC2, DSN1, CDK5RAP2, NUDT1, AURKB, NRM, TM4SF1, DARS2, HYLS1, SGO2, TEDC1, PRPS2, CENPU,
ARRB2, PIF1, POLA1, RHNO1, ASAP3, RUMY2, KIF15, MYH10, PCDH18, DTYMK, FOXM1, DBF4B, KIF14, CDKN1B, KIF22, ADAM22, SHISA2, ECT2, EMP2, RNASEH2A, SLC4A8, DYNC2I2, CCDC34, CEP192, BRCA1,
NRP2, CDCA2, CCDC77, PDGFRB, MXD3, DDX39A, GINS1, SLC2A12, SYNE2, MTCL2, NCAPD2, CEP78, SHMT1, FANCD2, KIF20B, C21orf58, RUMY4, CKS2, PLEKHO1, SYNPO2, RBBP7, CBR3, CDKN2C, PLEKHA6, WDR62,
MASTL, TIMELESS, FHL1, DEK, TYMS, CDK19, HJURP, WEE1, CNTRL, MTFR2, POLD1, ORC6, CEP44, CDK15, ATOH8, CHTF18, MIS18BP1, ITGA4, DDX11, HROB, PHF19, ELOVL2, WDHD1, NUF2, PRIM2,
STON1, HAUS5, USP13, MELK, RAD51AP1, RP11-192N10.2, TMEM71, HMGB2, CIP2A, HASPIN, SAP30, NID1, HPRT1, ANP32E, C4orf46, UBE2T, HIRIP3, PARP2, CARHSP1, RMI1, CAMK4, RMI2, BRD8, FANCG, ARL6IP1,
AC004381.6, CENPE, UBR7, NUP107, SKA2, APOLD1, GINS3, USP28, SUN2, EME1, CDC25C, HMCN1, AURKA, PARPBP, NSD2, PTGIS, TRIM59, JAM2, TMEM51, GPSM2, GAS2L3, ACBD7, CKAP2, PSIP1, REEP4,
NCAPG2, NEURL1B, TIPE1, GPR137C, KIF24, KIAA0586, CNTROB, GLUL, PSRC1, NDE1, MNS1, SMC4, CCSAP, NEMP1, TICRR, CTDSPL2, EZH2, RPA3, PKN3, LIN9, ARHGAP33, SKA1, HMGB3, TOPBP1, RAD21,
HELLS, PDE5A, CCDC18, BORA, NASP, ARHGAP11A, CENPA, ARHGAP19, CKS1B, ESPL1, MDGA1, SLF2, RFC3, CEP57, CDON, FOXRED2, CKAP5, CEP57L1, CSRP2, ARHGEF39, MZT1, CDK2, KIF18B, HLTF, PTGR3,
CKAP2L, NUP210, HAUS8, PLK4, ARHGAP11B, TROAP, TXNDC16, SAPCD2, XRCC3, EVI2A, TIFA, INCENP, DBF4, PIM1, GPRC5B, CEP128, ITGB3BP, LIG1, CCNF, RACGAP1, IMPA2, CDC25B, SCARA3, CTD-2116N17.1, RBL1

Gene set: Genome-Wide Response Random Aneuploidy GSE109519 1
Study: GSE109519
